# CPC013 A549 24H-BRD-K87909389-10.0

Organism: Homo sapiens
Source: Enrichr library LINCS L1000 Chem Pert
Set type: genes differentially expressed after treatment with a drug or compound
Resource: https://clue.io/

Up-regulated or higher (131):
- ABCE1 (ATP binding cassette subfamily E member 1)
- ABI2 (abl interactor 2)
- ANAPC5 (anaphase promoting complex subunit 5)
- APOBEC3A (apolipoprotein B mRNA editing enzyme catalytic subunit 3A)
- ARHGAP19 (Rho GTPase activating protein 19)
- ARHGAP22 (Rho GTPase activating protein 22)
- ARHGAP33 (Rho GTPase activating protein 33)
- ASAP2 (ArfGAP with SH3 domain, ankyrin repeat and PH domain 2)
- ATOSB (atos homolog B)
- ATP6V0A1 (ATPase H+ transporting V0 subunit a1)
- BBIP1 (BBSome interacting protein 1)
- C2CD2L (C2CD2 like)
- CALU (calumenin)
- CD80 (CD80 molecule)
- CHD5 (chromodomain helicase DNA binding protein 5)
- CLCNKB (chloride voltage-gated channel Kb)
- CPSF7 (cleavage and polyadenylation specific factor 7)
- CYP1A2 (cytochrome P450 family 1 subfamily A member 2)
- DDAH1 (dimethylarginine dimethylaminohydrolase 1)
- DOCK6 (dedicator of cytokinesis 6)
- DPT (dermatopontin)
- ESR1 (estrogen receptor 1)
- F3 (coagulation factor III, tissue factor)
- FERMT2 (FERM domain containing kindlin 2)
- GRM5 (glutamate metabotropic receptor 5)
- HACL2 (2-hydroxyacyl-CoA lyase 2)
- HNRNPH3 (heterogeneous nuclear ribonucleoprotein H3)
- HSPG2 (heparan sulfate proteoglycan 2)
- HTT (huntingtin)
- HUNK (hormonally up-regulated Neu-associated kinase)
- HUS1 (HUS1 checkpoint clamp component)
- ICA1 (islet cell autoantigen 1)
- ID4 (inhibitor of DNA binding 4)
- IDH3A (isocitrate dehydrogenase (NAD(+)) 3 catalytic subunit alpha)
- IFI44L (interferon induced protein 44 like)
- IFNW1 (interferon omega 1)
- IGF2R (insulin like growth factor 2 receptor)
- IGFALS (insulin like growth factor binding protein acid labile subunit)
- IGKC (immunoglobulin kappa constant)
- INF2 (inverted formin 2)
- ING1 (inhibitor of growth family member 1)
- INPP5B (inositol polyphosphate-5-phosphatase B)
- ITCH (itchy E3 ubiquitin protein ligase)
- ITGBL1 (integrin subunit beta like 1)
- ITIH4 (inter-alpha-trypsin inhibitor heavy chain 4)
- ITM2B (integral membrane protein 2B)
- ITPR1 (inositol 1,4,5-trisphosphate receptor type 1)
- KAT8 (lysine acetyltransferase 8)
- KCNA1 (potassium voltage-gated channel subfamily A member 1)
- KCND3 (potassium voltage-gated channel subfamily D member 3)
- KCNJ3 (potassium inwardly rectifying channel subfamily J member 3)
- KCNMA1 (potassium calcium-activated channel subfamily M alpha 1)
- KDM4A (lysine demethylase 4A)
- KIF15 (kinesin family member 15)
- KIF18B (kinesin family member 18B)
- KIF22 (kinesin family member 22)
- LAMP2 (lysosome associated membrane protein 2)
- LAPTM5 (lysosomal protein transmembrane 5)
- LEPR (leptin receptor)
- LILRA6 (leukocyte immunoglobulin like receptor A6)
- LMO4 (LIM domain only 4)
- LPCAT4 (lysophosphatidylcholine acyltransferase 4)
- LRP3 (LDL receptor related protein 3)
- MAP2K2 (mitogen-activated protein kinase kinase 2)
- MAP4K5 (mitogen-activated protein kinase kinase kinase kinase 5)
- MEIS3P1 (Meis homeobox 3 pseudogene 1)
- MPP3 (MAGUK p55 scaffold protein 3)
- MT1G (metallothionein 1G)
- MTMR7 (myotubularin related protein 7)
- NBR1 (NBR1 autophagy cargo receptor)
- NCR3 (natural cytotoxicity triggering receptor 3)
- NEU2 (neuraminidase 2)
- NFIB (nuclear factor I B)
- NOS2 (nitric oxide synthase 2)
- NOTCH2 (notch receptor 2)
- NOX4 (NADPH oxidase 4)
- NPAS1 (neuronal PAS domain protein 1)
- NPAS2 (neuronal PAS domain protein 2)
- NPM1 (nucleophosmin 1)
- NPRL3 (NPR3 like, GATOR1 complex subunit)
- NPTN (neuroplastin)
- NPY (neuropeptide Y)
- NRP1 (neuropilin 1)
- NSUN6 (NOP2/Sun RNA methyltransferase 6)
- NTRK2 (neurotrophic receptor tyrosine kinase 2)
- NUSAP1 (nucleolar and spindle associated protein 1)
- OGG1 (8-oxoguanine DNA glycosylase)
- P2RY2 (purinergic receptor P2Y2)
- PIGF (phosphatidylinositol glycan anchor biosynthesis class F)
- PNOC (prepronociceptin)
- PPFIBP2 (PPFIB scaffold protein 2)
- PPP1R9A (protein phosphatase 1 regulatory subunit 9A)
- PRDM5 (PR/SET domain 5)
- PRDM9 (PR/SET domain 9)
- PREPL (prolyl endopeptidase like)
- PRPH (peripherin)
- PTMA (prothymosin alpha)
- QKI (QKI, KH domain containing RNA binding)
- RAB11FIP2 (RAB11 family interacting protein 2)
- RADX (RPA1 related single stranded DNA binding protein, X-linked)
- RASA1 (RAS p21 protein activator 1)
- RBM42 (RNA binding motif protein 42)
- RENBP (renin binding protein)
- RETSAT (retinol saturase)
- RTN3 (reticulon 3)
- SEC63 (SEC63 protein translocation regulator)
- SHTN1 (shootin 1)
- SOS2 (SOS Ras/Rho guanine nucleotide exchange factor 2)
- SULT1E1 (sulfotransferase family 1E member 1)
- SYNRG (synergin gamma)
- TAF6 (TATA-box binding protein associated factor 6)
- TBX10 (T-box transcription factor 10)
- TBXA2R (thromboxane A2 receptor)
- TCF12 (transcription factor 12)
- TCF3 (transcription factor 3)
- TCP10L3 (t-complex 10 like 3 (pseudogene))
- TGFBR2 (transforming growth factor beta receptor 2)
- TGM2 (transglutaminase 2)
- TGM5 (transglutaminase 5)
- TM4SF1 (transmembrane 4 L six family member 1)
- TM9SF1 (transmembrane 9 superfamily member 1)
- TMEM165 (transmembrane protein 165)
- TP53AIP1 (tumor protein p53 regulated apoptosis inducing protein 1)
- TRAM2 (translocation associated membrane protein 2)
- ULK2 (unc-51 like autophagy activating kinase 2)
- WDR59 (WD repeat domain 59)
- WFDC8 (WAP four-disulfide core domain 8)
- WSB1 (WD repeat and SOCS box containing 1)
- XK (X-linked Kx blood group antigen, Kell and VPS13A binding protein)
- YRDC (yrdC N6-threonylcarbamoyltransferase domain containing)
- ZBTB24 (zinc finger and BTB domain containing 24)

Down-regulated or lower (192):
ABCF1, ACO1, ADCY1, ADCY10, ADGRB3, ADH5, ADH7, AHNAK, AIM2, ALAD, ALDH18A1, ALDOB, AMACR, AMPD3, ANKRD55, AP3S2, AP5S1, APBB2, APEH, AQP1, ARHGAP25, ARHGAP28, ARHGAP32, ARID4B, ARID5B,
ASIC3, ASPHD1, ATP6V1D, ATPAF2, ATRN, AUH, AUP1, AURKA, B3GALT1, BABAM2, BAD, BCR, BGN, BHLHE40, BNC2, BNIP3L, BTC, BTG3, C2CD2, C8A, CA12, CA14, CABIN1, CACNA1G, CACNB1,
CALM1, CALML5, CAPNS1, CAPRIN1, CASKIN2, CASP1, CASP10, CASP3, CCDC40, CCL19, CCL5, CCN2, CCR9, CD55, CD81, CD84, CD86, CD8A, CENPC, CENPI, CENPM, CEP85, CFAP410, CHD3, CHI3L1,
CHIC2, CHTOP, CIITA, CLK4, CLN3, CLXN, CNOT4, CNPPD1, COASY, COL10A1, COL9A2, COMT, COPS8, COPZ2, CRB1, CREBL2, CTSF, CYLD, CYP3A5, CYRIA, DAG1, DAXX, DCP1A, DDX19A, DDX28,
DEGS1, DEPDC5, DFFA, DIAPH1, DMXL2, DNAJB4, DNAJC4, DSG2, DSP, DTNB, EDNRB, EEF1D, EHD1, EHMT1, EIF1AX, EIF4E2, ELK4, EML3, ENGASE, EP300, EPHB2, ESRRA, ESS2, FBXL6, FBXO11,
FBXW7, FDFT1, FERMT2, FGF20, FGFR2, FKBP4, FKBPL, FOXA2, FTCD, GAD1, GAS2L1, GATA3, GFER, GFI1B, GGTLC2, GLI2, GNA11, GNAS, GRIN2B, HAND2, HECW1, HFE, HIKESHI, HLTF, HMG20B,
HRH4, HROB, IARS2, IQGAP1, JADE2, JMJD6, KLHL21, LAGE3, MELK, METRN, MMP1, NGRN, NPC1, OARD1, PAPPA2, PARP1, PGM1, PHGDH, PLEKHM1, PRKAR1B, PSMD2, PTK2B, QTMAN, RAC2, RECK,
RHOV, SATB1, SGCB, SHB, SKIC2, SLC25A16, SMIM8, SMNDC1, STAT5B, TASOR2, TBP, TIMP2, TMCO1, TMEM258, TRIB1, USP14, ZBTB38
